Gene list: captopril DB01197 mouse GSE19286 sample 2689
Species: Mus musculus
Database: Enrichr library Drug Perturbations from GEO
Study: GSE19286
Set type: genes differentially expressed after treatment with a drug or compound
Resource: http://www.ncbi.nlm.nih.gov/geo/

Up-regulated or higher (134):
Rps18, Rps5, Rpl27a, Slpi, Lyz1, Rps8, Rps27rt, Rpl9, Selenop, Gm16409, Bpifa1, Gm10335, Calml3, Lce3f, Rps7, Rpl7, Rps15a, Rpl17-ps10, Rpl37a, Rps29, Erdr1x, Myh8, Rpl10a, Cox6a1, 1200015M12Rik,
Fasn, Scgb3a2, Rpl28, Rpl31-ps12, Rpl3, Scd1, Rpl34, Eef1a1, Rps24, Rpl23, Actb, Bnip3, Rps16-ps2, Rpl18a, LOC100048552, Rpsa, Cfd, Cyp2e1, Rpl13a, Rps28, Rps26, Igkv6-23, Iglc2, Gm10268, C3,
Rpl7a, Rps27a, Loricrin, Myh1, Ccl21a, Rpl23a, Rpl4, Rplp0, Rps2, Ighg, Ighg1, Tmsb4x, Rps21, Igkv8-30, Dmkn, Tpt1, Rps11, Cox4i1, Rpl26, Rplp2, Rpl38, Krt4, Rpl35, Rps15, Igkv6-25,
Rpl31-ps17, Rps3a1, Gm4076, Mt4, Rps23, Rpl17, Acta1, Rps19, Rpl41, Gm8225, Rpl18, Rpl14, Rpl35a, Rps12, Igkv12-46, Gm10709, Fabp4, Rps20, Rps13, Rps25, Rplp1, Ighg3, Ubb-ps, Ptma, Ighm,
Rpl5, Rpl39-ps1, Krt13, Gm5805, Ada, Rpl37rt, Rps18-ps6, Rps17, Scgb1a1, Sbsn, LOC100503055, Rpl36, Npy, Rpl10, Tuba1b, Gm12191, Ca3, Rpl12, Actg1, Gpx3, Rpl8, Rps6-ps4, Uba52, Jchain, Sprr3,
Cnfn, Rps4x, Rpl19, Krtdap, Rps14, Rps10, Rpl21, Crct1, Rpl13

Down-regulated or lower (466):
2310061I04Rik, Acaa2, Acacb, Acadl, Acadm, Acads, Acadvl, Acat1, Acly, Aco2, Acot11, Acsl5, Acss2, Actc1, Actn2, Acyp2, Adh1, Adissp, Agpat2, Ahcyl1, Ak2, Akr1a1, Alas1, Aldh1a7, Aldoa,
Ank, Ankrd1, Anxa2, Anxa5, Aoc3, Ap3s1, Aplp2, Apoo, Aqp1, Arf1, Arhgdia, Atf5, Atp2a1, Atp2a2, Atp5f1a, Atp5f1d, Atp5f1e, Atp5mc3, Atp5mf, Atp5mj, Atp5mk, Atp5pb, Atp5pd, Atp5pf, Atp5po,
Atp6v0c, Atp6v0e, Atp6v1f, BB144871, Bbln, BC031181, Bcap31, Bckdha, Bgn, Bkgd, Bsg, C1qbp, Capns1, Capza2, Casq2, Cat, Cav1, Ccdc3, Cd151, Cd81, Cdc34, Cdc42, Cdo1, Cebpa, Chchd10,
Chchd2, Chmp4b, Chpt1, Cidea, Cisd3, Ckmt2, Clic4, Col3a1, Col6a1, Col6a2, Comt, Cops9, Coq7, Coq8a, Cox17, Cox19, Cox5a, Cox6a2, Cox7a1, Cox7a2, Cox7c, Cox8a, Cox8b, Coxfa4, Cpt2,
Crip1, Crip2, Cryab, Cs, Csde1, Csrp2, Csrp3, Ctnna1, Ctsb, Ctsd, Ctsz, Cyb5a, Cyb5b, Cyc1, Dag1, Dbi, Dbp, Decr1, Dennd5a, Dgat2, Dlat, Dnajc15, Dpt, Drap1, Dstn,
Dynll2, Ech1, Echdc1, Echs1, Eci1, Edf1, Egln1, Eif2s3x, Eif3k, Eif4a2, Eif5a, Elovl3, Elovl6, Emc2, Emc6, Eno1b, Eno3, Etfa, Etfb, Fabp3, Fabp5, Fdx1, Fen1, Fh1, Fhl1,
Fhl2, Flot2, Fn1, Fth1, Ftl1, Ftl2-ps, Fxyd1, Gabarap, Gapdh, Gatd3a, Gcsh, Ghitm, Glrx5, Cycs, Gm10221, Gm12481, Gm13363, GM19558, GM20253, Gm2710, Gm6756, Gm9790, Gpd1, Gpd2, Gpi1,
Gpx4, Grpel1, Gstp1, H1f2, H2-Eb1, H2ac23, H2az1, H2bc13, H2bc4, H4c3, Hadh, Hadha, Hadhb, Hbb-b1, Higd2a, Hint1, Hk2, Hnrnpa3, Hp, Hrc, Hsd17b12, Hsd17b4, Hsp90ab1, Hspb6, Hspb7,
Hspd1, Idh1, Idh3a, Idh3b, Idh3g, Ifi27, Ifi27l2a, Ifitm2, Ifitm3, Igfbp4, Igfbp5, Insig1, Isca1, Isca2, Iscu, Islr, Kdg4, Lamp1, Lamtor1, Laptm4a, Ldha, Ldhb, Letmd1, Lgals1, Lgals3bp,
Lipe, LOC100504949, LOC100505173, LOC381765, LOC630855, LOC665506, Lpin1, Ltf, Lum, Ly6a, Map1lc3a, Mcrip2, Mdh1, Mdh2, Mgp, Micos10, Micos13, Mid1ip1, Mien1, Mknk2, Mlf2, Mmd, Mpc1, Mpc2, Mrfap1,
Mrpl12, Mrpl39, Mrpl42, Mrps16, Mrps21, Mrps6, Psap, Mtch1, Mup2, Mup7, Myadm, Mybpc3, Myh6, Myl1, Myl2, Myl3, Myl4, Myl6, Myl7, Myl9, Myoz2, Naa38, Naxe, Nckap1, Ndrg2, Ndufa1,
Ndufa10, Ndufa11, Ndufa12, Ndufa3, Ndufa5, Ndufa6, Ndufa7, Ndufa8, Ndufa9, Ndufb10, Ndufb11, Ndufb2, Ndufb3, Ndufb4c, Ndufb5, Ndufb6, Ndufb7, Ndufb8, Ndufb9, Ndufc1, Ndufc2, Ndufs1, Ndufs2, Ndufs3, Ndufs5,
Ndufs6, Ndufs7, Ndufs8, Ndufv1, Ndufv2, Ndufv3, Nedd8, Nfe2l1, Nme1, Nop10, Npc2, Nppa, Nudt4, Oaz1, Oaz1-ps, Ogdh, Orm1, Otop1, Paip2, Park7, Parm1, Pcca, Pccb, Pcna, Pcolce,
Pdha1, Pdhb, Pdk2, Pdk4, Pebp1, Pfkl, Pfkm, Pfn1, Pgam1, Pgam2, Pgd, Pgk1, Phb1, Phlda3, Phyh, Pink1, Pkm, Plin2, Pln, Pltp, Pmpcb, Rbp4, Polr2l, Polr2m, Ppp1r3b,
Ppp2r1a, Ppp2r5a, Prdx1, Prdx2, Prdx3, Prdx5, Prelp, Prkaca, Psmb4, Psmb5, Psmb7, Psmc4, Psmd8, Ptgr3, Ptms, Ptp4a1, Pvalb, Tns1, Pygl, Rabac1, Rag1, Ran, Reep5, Retnla, Rheb,
Rhoa, Rhob, Rhoq, Rps27l, Rras, Rsph3b, S100a1, S100a11, Sar1b, Cd36, Scd2, Scgb3a1, Sdha, Sdhb, Sdhc, Sdhd, Selenow, Septin9, Serf2, Serpine2, Serpinh1, Sgta, Skp1, Slc16a1, Slc24a3,
Slc25a1, Slc25a20, Slc25a35, Slc25a39, Slc25a4, Slc25a5, Slc2a4, Slc36a2, Sln, Smdt1, Smpx, Snx3, Sod2, Sod3, Sparc, Sqstm1, Srebf1, Srl, Stard10, Stmn1, Sucla2, Suclg1, Sumo2, Swi5, Tagln,
Taldo1, Tcap, Me1, Tecr, Thrsp, Thy1, Timm17a, Timm23, Timm44, Tkt, Tle5, Tma7, Tmbim6, Tmem147, Tmem14c, Tmem45b, Tnnc1, Tnni3, Tnnt2, Tomm5, Tpi1, Tpm1, Tprg1l, Tspan3, Tspo,
Txnip, Uqcr10, Uqcr11, Uqcrb, Uqcrc1, Uqcrc2, Uqcrfs1, Uqcrh, Vcp, Vdac1, Vdac2, Vdac3, Vim, Ywhae, Ywhag
